Organism: Homo sapiens
Source: CM4AI KOLF21J CRISPRi Gene Perturbation Atlas, Harmonizome

Up-regulated genes (276):
B3GNT7, LIN7A, SMIM17, CHP2, SLC22A24, SYT4, SLC26A4, AGXT2, TSPAN1, TDRD9, ADGRA2, CLEC4A, LRRC3, NSA2, BHLHA9, AKAP5, KLHL35, GALNT16, GATA1, TMEM179, GRM6, RNASE4, OR2AG2, GSDMA, SKAP1,
SIK1, FZD1, LSMEM1, AGBL1, PCDHB10, SLC17A2, RIBC1, ZNF835, PLEK2, NATD1, TACSTD2, KL, SHISAL2A, GLIS1, F13A1, CHD4, PRSS36, GARIN2, SPATA22, PCDHGB3, FLI1, LRRC19, IFIT5, PNMA6F, GATA2,
SP6, LRRC55, TUBB8, KIF1B, OVCH2, CASR, YIPF4, CALM3, HES3, IL32, ERICH5, EIF2B4, AZU1, CYLC1, GRIN1, FOXO3B, GNAQ, BCL2A1, COL17A1, PTPRQ, SULT1C4, EFCAB12, PTPN7, FCN1, PYGO1,
LIN37, BTBD16, PLSCR5, BPIFC, BTNL2, PABPC1L2A, CCR6, IL2RB, KCNK15, HOGA1, CARD18, PEAR1, ANKRD46, LY6G5C, GLT6D1, CCDC158, DEUP1, TRPM8, PRAM1, MAP3K7CL, FKBP6, ALX4, GABRR3, FPR3, PRTN3,
ZNF257, PRSS51, NRN1L, TNFSF15, CXCL13, KCNMB1, ALOX15, ITIH5, ZC3H7B, CALU, SPMIP3, APOH, ARRDC2, FBXO39, BCO1, ATG16L1, KLK5, DDX20, TMEM275, LY6G6D, NOTO, NLN, BMI1, GSTA4, IZUMO3,
TRIM47, ELAVL3, CLDN18, GGN, H2BC4, BAIAP3, KLHL34, IL18R1, PTGER3, CRYBB2, GJA5, TMEM217, CD5, DET1, SEMA4G, DYNLRB2, LPAR5, CCDC18, CSF3R, SERPINB4, CPN2, DUSP13B, PGBD1, SLC2A2, CFHR3,
NSG2, GABRA5, SEL1L2, CHRNB4, ANO2, TMEM100, FAM228A, ZIC1, DIPK1C, ANKRD55, STON1, FNDC1, PTGIR, BSX, KRT17, ROM1, EXOC6B, KIF21A, PIGZ, MEI1, GOLGA6L10, AGBL4, PLEKHM2, BAHCC1, DSCAML1,
IER5L, SEC62, TAB1, CLDN22, RSPO3, UNC13A, ATP13A5, ZNF764, TSHZ1, ACOT12, SYCP1, H4C1, SPMAP2L, AMBP, GMFB, MAS1, CHRD, KCTD4, ANKFN1, NHLRC4, CYS1, RAB7B, ERFE, PHACTR1, CTSO,
PAX7, DCLK3, OR52H1, SCNN1D, RHOV, PCDHB12, TRAPPC9, C1QTNF1, AVP, CAMK2A, DCAF12L2, KCNE4, TNFRSF1B, PNCK, INHBC, DKK4, PDE6A, NPM2, IRX3, VSTM2L, ADRA1A, SELE, RASGRP3, SLC46A2, ANGPTL4,
NME8, NOTCH4, MYOM3, FBXW8, SPINT4, ZKSCAN2, CSPG4, HTR3C, CLIC5, PRR29, RDH8, TAF9B, AQP8, KCND1, CRYGN, KCNJ8, XYLT1, VSTM4, ZBTB42, SYNGR3, GNGT1, FAM221A, CTAGE9, NUTM1, PPP1R3C,
GJB3, NUTM2G, SERF1B, IMPG2, UBAC2, CTNND2, LOC124902436, SOX30, CYP4B1, A4GALT, LCN1, GPR75, BTNL8, CLPSL1, GALNS, OGN, LARGE1, CD70, OR2A12, OR1B1, DOC2B, RAD54L2, ADH6, PON3, ADAMTSL2,
LCT

Silenced gene: EXOSC6
